Organism: Homo sapiens
Source: Enrichr library LINCS L1000 Chem Pert
Set type: genes differentially expressed after treatment with a drug or compound
Resource: https://clue.io/

Up-regulated or higher (46):
ANKRD10, ANOS1, AOX1, ASPN, BCL6, BID, BPHL, BST2, BTN3A2, C1orf115, CDH3, CDKN1B, CERS6, CES1, CFB, CHI3L1, CHL1, CHPT1, CLCA4, EMP3, GPD1L, GREM1, HLA-DPA1, HOXA10, HOXA5,
ID2, IRS1, LHX2, MATN2, MME, NMU, PDGFC, PLA2G2A, PLAAT4, PLAT, PSMB9, PTGER4, SEMA3C, SFRP4, STAP2, STX1A, SULF1, TSC22D3, TSPAN8, TYRP1, WLS

Down-regulated or lower (39):
- ABCG1 (ATP binding cassette subfamily G member 1)
- ABCG2 (ATP binding cassette subfamily G member 2 (JR blood group))
- C1QB (complement C1q B chain)
- CD69 (CD69 molecule)
- CEP15 (centrosomal protein 15)
- CHGB (chromogranin B)
- COL1A1 (collagen type I alpha 1 chain)
- CPB1 (carboxypeptidase B1)
- CX3CR1 (C-X3-C motif chemokine receptor 1)
- DDIT4 (DNA damage inducible transcript 4)
- DHRS2 (dehydrogenase/reductase 2)
- DUSP5 (dual specificity phosphatase 5)
- DUSP6 (dual specificity phosphatase 6)
- EDN1 (endothelin 1)
- FAM107A (family with sequence similarity 107 member A)
- FOLR1 (folate receptor alpha)
- FST (follistatin)
- FXYD2 (FXYD domain containing ion transport regulator 2)
- GNG11 (G protein subunit gamma 11)
- HBB (hemoglobin subunit beta)
- HSPA2 (heat shock protein family A (Hsp70) member 2)
- IER3 (immediate early response 3)
- IL1A (interleukin 1 alpha)
- KAZN (kazrin, periplakin interacting protein)
- KLHL9 (kelch like family member 9)
- MAN1A1 (mannosidase alpha class 1A member 1)
- MAT2A (methionine adenosyltransferase 2A)
- MCAM (melanoma cell adhesion molecule)
- PPP2R3C (protein phosphatase 2 regulatory subunit B''gamma)
- RAD21 (RAD21 cohesin complex component)
- RASA1 (RAS p21 protein activator 1)
- RHOB (ras homolog family member B)
- SERPINB2 (serpin family B member 2)
- SPP1 (secreted phosphoprotein 1)
- SRGN (serglycin)
- SRSF3 (serine and arginine rich splicing factor 3)
- TFPI2 (tissue factor pathway inhibitor 2)
- TUBA4A (tubulin alpha 4a)
- XBP1 (X-box binding protein 1)

Set: LJP006 HS578T 3H-A443654-0.12
